Organism: Homo sapiens
Source: Harmonizome dataset LINCS L1000 CMAP Signatures of Differentially Expressed Genes for Small Molecules
Set type: small molecule perturbation
Association: gene-small molecule associations by differential expression of gene following small molecule perturbation
Measurement: gene expression by L1000 assay

Increased expression (82):
- 1060P11.3
- ACOT7 (acyl-CoA thioesterase 7)
- AEBP1 (AE binding protein 1)
- AREG (amphiregulin)
- ASPN (asporin)
- ATP2B4 (ATPase plasma membrane Ca2+ transporting 4)
- C1QTNF3 (C1q and TNF related 3)
- CALD1 (caldesmon 1)
- CALM1 (calmodulin 1)
- CAMK2N1 (calcium/calmodulin dependent protein kinase II inhibitor 1)
- CCND2 (cyclin D2)
- CD24 (CD24 molecule)
- CEACAM1 (CEA cell adhesion molecule 1)
- CERS6 (ceramide synthase 6)
- CFB (complement factor B)
- COL11A1 (collagen type XI alpha 1 chain)
- COMP (cartilage oligomeric matrix protein)
- CPB1 (carboxypeptidase B1)
- CRABP2 (cellular retinoic acid binding protein 2)
- CTSV (cathepsin V)
- DCN (decorin)
- DGKA (diacylglycerol kinase alpha)
- DIPK1A (divergent protein kinase domain 1A)
- DPP4 (dipeptidyl peptidase 4)
- DSP (desmoplakin)
- EDNRA (endothelin receptor type A)
- EGFL6 (EGF like domain multiple 6)
- FCER1A (Fc epsilon receptor Ia)
- FHL1 (four and a half LIM domains 1)
- FKBP14 (FKBP prolyl isomerase 14)
- GAS6 (growth arrest specific 6)
- GM2A (ganglioside GM2 activator)
- GPX3 (glutathione peroxidase 3)
- GRN (granulin precursor)
- GSTM3 (glutathione S-transferase mu 3)
- GZMB (granzyme B)
- IFI27 (interferon alpha inducible protein 27)
- IFI6 (interferon alpha inducible protein 6)
- IFIT1 (interferon induced protein with tetratricopeptide repeats 1)
- IFITM1 (interferon induced transmembrane protein 1)
- ISYNA1 (inositol-3-phosphate synthase 1)
- ITM2A (integral membrane protein 2A)
- JAM3 (junctional adhesion molecule 3)
- KRT20 (keratin 20)
- LEF1 (lymphoid enhancer binding factor 1)
- LGALS3BP (galectin 3 binding protein)
- LIMA1 (LIM domain and actin binding 1)
- LRRN3 (leucine rich repeat neuronal 3)
- MAF (MAF bZIP transcription factor)
- MAGED2 (MAGE family member D2)
- MAOA (monoamine oxidase A)
- MCOLN1 (mucolipin TRP cation channel 1)
- MFAP5 (microfibril associated protein 5)
- MN1 (MN1 proto-oncogene, transcriptional regulator)
- MYB (MYB proto-oncogene, transcription factor)
- MYO1D (myosin ID)
- NTS (neurotensin)
- NUDT11 (nudix hydrolase 11)
- PECAM1 (platelet and endothelial cell adhesion molecule 1)
- PHACTR2 (phosphatase and actin regulator 2)
- PLAGL1 (PLAG1 like zinc finger 1)
- PLAT (plasminogen activator, tissue type)
- PNKP (polynucleotide kinase 3'-phosphatase)
- PRKAR2B (protein kinase cAMP-dependent type II regulatory subunit beta)
- PTGIS (prostaglandin I2 synthase)
- RAB11FIP1 (RAB11 family interacting protein 1)
- RNASE6 (ribonuclease A family member 6)
- RSAD2 (radical S-adenosyl methionine domain containing 2)
- SCUBE2 (signal peptide, CUB domain and EGF like domain containing 2)
- SEMA3C (semaphorin 3C)
- SEPTIN6 (septin 6)
- SERPINE2 (serpin family E member 2)
- SRPX (sushi repeat containing protein X-linked)
- TECR (trans-2,3-enoyl-CoA reductase)
- THBS2 (thrombospondin 2)
- TIMP3 (TIMP metallopeptidase inhibitor 3)
- TNFSF10 (TNF superfamily member 10)
- TPP1 (tripeptidyl peptidase 1)
- TPSAB1 (tryptase alpha/beta 1)
- TTC39A (tetratricopeptide repeat domain 39A)
- TUBA1A (tubulin alpha 1a)
- XIST (X inactive specific transcript)

Decreased expression (89):
- ADM (adrenomedullin)
- AIM2 (absent in melanoma 2)
- ANK3 (ankyrin 3)
- APOBEC3B (apolipoprotein B mRNA editing enzyme catalytic subunit 3B)
- ARHGEF10 (Rho guanine nucleotide exchange factor 10)
- ARID4B (AT-rich interaction domain 4B)
- BASP1 (brain abundant membrane attached signal protein 1)
- BCL6 (BCL6 transcription repressor)
- BTG1 (BTG anti-proliferation factor 1)
- CCNA2 (cyclin A2)
- CCNF (cyclin F)
- CDC20 (cell division cycle 20)
- CDKN1A (cyclin dependent kinase inhibitor 1A)
- CSGALNACT1 (chondroitin sulfate N-acetylgalactosaminyltransferase 1)
- CSRP1 (cysteine and glycine rich protein 1)
- CXCL2 (C-X-C motif chemokine ligand 2)
- CXCL8 (C-X-C motif chemokine ligand 8)
- CXCL9 (C-X-C motif chemokine ligand 9)
- CYB5A (cytochrome b5 type A)
- DDIT4 (DNA damage inducible transcript 4)
- DDX3Y (DEAD-box helicase 3 Y-linked)
- DNAJB1 (DnaJ heat shock protein family (Hsp40) member B1)
- DUSP2 (dual specificity phosphatase 2)
- EIF4A1 (eukaryotic translation initiation factor 4A1)
- EIF4B (eukaryotic translation initiation factor 4B)
- EPS8 (EGFR pathway substrate 8, signaling adaptor)
- FAM13A (family with sequence similarity 13 member A)
- FOSL1 (FOS like 1, AP-1 transcription factor subunit)
- FRMD4A (FERM domain containing 4A)
- GABBR2 (gamma-aminobutyric acid type B receptor subunit 2)
- GPRC5A (G protein-coupled receptor class C group 5 member A)
- HERPUD1 (homocysteine inducible ER protein with ubiquitin like domain 1)
- HHEX (hematopoietically expressed homeobox)
- HMOX1 (heme oxygenase 1)
- HNRNPDL (heterogeneous nuclear ribonucleoprotein D like)
- HSPA1A (heat shock protein family A (Hsp70) member 1A)
- HSPA6 (heat shock protein family A (Hsp70) member 6)
- ID1 (inhibitor of DNA binding 1)
- ID3 (inhibitor of DNA binding 3)
- IMP3 (IMP U3 small nucleolar ribonucleoprotein 3)
- JMJD6 (jumonji domain containing 6, arginine demethylase and lysine hydroxylase)
- KDM5D (lysine demethylase 5D)
- KEAP1 (kelch like ECH associated protein 1)
- KYNU (kynureninase)
- LAT2 (linker for activation of T cells family member 2)
- LHX2 (LIM homeobox 2)
- LIMCH1 (LIM and calponin homology domains 1)
- LMO2 (LIM domain only 2)
- MARCKS (myristoylated alanine rich protein kinase C substrate)
- MCL1 (MCL1 apoptosis regulator, BCL2 family member)
- MED17 (mediator complex subunit 17)
- MET (MET proto-oncogene, receptor tyrosine kinase)
- MKNK2 (MAPK interacting serine/threonine kinase 2)
- MYC (MYC proto-oncogene, bHLH transcription factor)
- NFKBIA (NFKB inhibitor alpha)
- NUDT4 (nudix hydrolase 4)
- PCBP2 (poly(rC) binding protein 2)
- PFKFB3 (6-phosphofructo-2-kinase/fructose-2,6-biphosphatase 3)
- PLAC8 (placenta associated 8)
- PLAUR (plasminogen activator, urokinase receptor)
- PLIN2 (perilipin 2)
- POLG2 (DNA polymerase gamma 2, accessory subunit)
- PROM1 (prominin 1)
- RAP2B (RAP2B, member of RAS oncogene family)
- RAPGEF2 (Rap guanine nucleotide exchange factor 2)
- RGS2 (regulator of G protein signaling 2)
- RPL27A (ribosomal protein L27a)
- RPL38 (ribosomal protein L38)
- S100P (S100 calcium binding protein P)
- SCGB2A1 (secretoglobin family 2A member 1)
- SGK1 (serum/glucocorticoid regulated kinase 1)
- SIK1 (salt inducible kinase 1)
- SLBP (stem-loop histone mRNA binding protein)
- SLPI (secretory leukocyte peptidase inhibitor)
- SNX11 (sorting nexin 11)
- SRGN (serglycin)
- SUV39H1 (SUV39H1 histone lysine methyltransferase)
- TACC2 (transforming acidic coiled-coil containing protein 2)
- TAF1D (TATA-box binding protein associated factor, RNA polymerase I subunit D)
- TCF7L2 (transcription factor 7 like 2)
- TEX10 (testis expressed 10)
- THAP11 (THAP domain containing 11)
- TLCD3A (TLC domain containing 3A)
- TLR4 (toll like receptor 4)
- TNS3 (tensin 3)
- TOB2 (transducer of ERBB2, 2)
- TSKU (tsukushi, small leucine rich proteoglycan)
- TXLNA (taxilin alpha)
- WEE1 (WEE1 G2 checkpoint kinase)

Set: BRD-A13122391_16-HYDROXYTRIPTOLIDE_NCIH596_6.0_h_0.08_um
